# Sulfaquinoxaline

Organism: Homo sapiens
Source: Enrichr library LINCS L1000 Chem Pert Consensus Sigs
Set type: genes differentially expressed after treatment with a drug or compound
Resource: https://maayanlab.cloud/sigcom-lincs/#/Download

Up-regulated or higher (247):
LMO3, TLE4, SRP72, PLXNA2, LMNB1, NFATC3, VCP, SLC5A6, CD200, MRPL19, ISOC1, VCAN, TM9SF3, EIF5A, IL17RB, PTCH1, SLCO1B3, ATP6V0E2, HLA-DQA1, PRKAR2B, GREB1, HOXC6, ECPAS, CDH6, TJP2,
COL15A1, SPATS2L, SFXN1, GALNT12, CD34, DAAM1, TRAPPC6A, HBD, GUCY1B1, PRC1, S100A10, PRSS3, LGALS1, POLG2, TFPI, SLC4A4, PPM1A, PARP2, RUNDC3B, SOS1, POLRMT, FN1, TRIM36, PAK3, ABCG2,
MX1, LSR, EDNRB, UGT2B28, AKAP12, TFF3, TNFSF10, HMGCS2, FUCA1, MAOA, DCTN4, FAR2, TRIM2, KCND3, CALHM2, RNASE6, ALDH1A2, BANK1, CPVL, ATP6V1D, TNFRSF21, IFIT1, CDH5, BMP7, P2RY14,
NAGPA, NEFH, CCNB1IP1, BCLAF1, SYNGR3, HSD11B1, DLAT, CXCL5, ENOPH1, SCGB2A2, TIMM9, HMG20B, PEG3, GAS7, LAMP5, CES3, MYOF, IRF8, ITGA6, CNIH1, SPARCL1, MPPED2, SCGB1D2, STIMATE, RBM6,
APLP2, KIAA0753, ARL6IP5, SNX10, PBX3, LDB2, MAP7, KRT10, SLC16A1, TJP1, SMC2, NANS, ATP8A1, CDKN2C, GNE, IFI27, PCSK5, TCAF1, MAP2K5, GPA33, SOX11, PRKACB, KIF20A, DHRS11, STMN2,
LRIG1, TMEM176A, SUB1, NETO2, AHNAK, ANXA5, CD44, PLAT, NUDT11, CPQ, PTTG1, HOXB7, PSMD5, CLU, PSIP1, GAL, RUFY3, SCD5, CEACAM6, SPINK2, CTNNA2, NR3C1, CANT1, TXN, REEP1,
EFNB2, FGL2, COG5, SV2C, ATAD2, MEX3D, RGS5, FCER1A, DHRS3, NR2F2, RELB, COL3A1, CCL2, FBXO21, FLNB, CCN3, CYP27A1, TBC1D9B, RND3, PLAGL1, EFR3A, IARS2, HOMER2, RAPGEF5, ITM2C,
AUH, CNTNAP2, FOXF1, IGF1, SERPINB4, MAGEB2, RBM47, SLC26A3, SIAH2, FGF13, ALOX15B, PRKX, RNF130, MFSD6, EIF1AX, RAB3B, RALGPS1, LGALS8, SOAT1, CA2, TMEM176B, SCG2, HOXB6, PON3, TXNIP,
DTX4, OLFML2A, MFHAS1, FIS1, KLF4, CCR2, NEFM, CAPN2, CDC42, HERC5, GNG12, PIP5K1B, KIF3A, IFNGR1, DCLK1, GRIA2, PTPRN2, ARHGAP6, TKT, HOPX, PROM1, SATB2, FRAT2, FA2H, CDC25B,
SPINT2, TAC1, CHP2, GNAQ, ARHGEF40, ASRGL1, LRRN3, RGS2, PID1, EPB41L4B, GOLPH3, PCTP, ABL1, IL18, NCAPD3, COL1A1, CCNG2, OAS3, SAMHD1, FCN1, ZSCAN31, SORBS3

Down-regulated or lower (245):
BASP1, CCL20, FOSB, COL11A1, IDI1, KRT19, ELF3, LTBP1, GAA, IL1B, CBS, MNAT1, TPM2, STN1, MYH7, NR4A1, MAVS, PSCA, KRT5, ENPP1, MYL2, MAL, FBN2, PKM, APOBEC3A,
ANPEP, MET, ATP1A2, GAS1, CADM1, SNX7, MDK, SGCE, G6PD, AK1, PEG10, ZDHHC6, TCEAL9, TTC3, PAEP, MYOT, TTN, APOB, FABP4, NVL, ZMYM2, FGGY, MSRB2, MYH2, COL9A2,
SULT1C2, CRISP3, TIMP2, ACTA1, ZNF395, MYH1, LSS, KRT17, KDM5D, PPP1R1A, YME1L1, RBP4, AGT, SLC75A1, CES1, TFF2, RHCG, OBSL1, NXT1, SLPI, PDE4DIP, BTG1, MSRB1, RIPK4, IRX5,
BPHL, RBM3, CKM, ODC1, ACD, LYRM1, EIF1AY, PDGFC, FGA, NAV2, HTRA1, VPREB3, MMP11, PLK3, MYOZ1, TUBA1A, TNS3, WNT5B, HSPA8, CAPN3, TPM3, SH3TC1, HSPB7, VEGFA, SMAD7,
LPL, MYL1, STUB1, RRAD, PAX5, SCG5, BIK, PLCXD1, AFP, TF, GPC3, MB, BTG3, MYBPC1, STATH, SPINK1, TXNDC9, TNNC2, FGB, PHKA1, HSPA2, PRSS21, GPNMB, RNF167, FGG,
PHTF2, PHYH, TMEM50B, CA12, PFKFB3, DEFB1, F8, AHNAK2, ATP2A1, BCL2A1, NFU1, LPCAT1, LHFPL2, DENND1B, SIK1, CRELD2, AMIGO2, HP, STK26, MYBPC2, COX7A1, HSPA1A, ICAM1, DUSP2, INHBA,
ITPKB, MAFB, AP1S2, CAT, SPRR3, DDIT4, AMPD1, F3, BTG2, KRT23, TOB2, FIBP, SEMA3C, CKMT2, KRT13, CD52, KLHL41, AKR1C3, PLEKHB1, TNNC1, TNNI2, SERPINA3, UBQLN2, STK10, AKR1C2,
BIN1, DUSP5, SERPINB1, CP, SCAND1, EYA2, POLR2I, HEBP1, CRYAB, PANK2, RGS20, HS2ST1, FOLR1, PDLIM3, CRCT1, SERPINA1, PRKCQ, JMJD6, PYGM, TIMP3, ALOX5, CCDC85B, SULF1, ALB, TACSTD2,
DLGAP4, KRAS, SH3BGR, TNNI1, KRT14, C5, KLF10, PTPRCAP, DDX3Y, DECR1, ADIRF, NFATC1, CFB, PPP1R3C, S100P, HACD1, RWDD2B, LCN2, TNNT1, ID1, PDLIM5, ARMCX3, POU2AF1, NPC1, AKR1C1,
WDTC1, CORO1A, RPS4Y1, ATF3, LTBP3, GDPD3, CSRP3, PHF11, ENO3, DGKA, SLN, MMP10, LAPTM4B, MRPS16, ZNF91, DIP2C, FMO2, PFN2, MYOM1, EGR1
